CRCGN014_HEPG2_3H:P20
Homo sapiens, Harmonizome dataset Carcinogenome Chemical Perturbation Carcinogenicity Signatures

acrolein 40.8 um perturbation at 3 h in HEPG2 (Carcinogenome)

Set type: small molecule perturbation
Association: gene-small molecule perturbation associations by differential expression of gene following small molecule perturbation
Measurement: gene expression by L1000 assay

Increased expression (19):
CXCL2, KCNK1, SYNGAP1, SFTPB, LOC122526780, P4HTM, SRC, MAPKAPK2, BACE2, VPS28, EGF, DIPK1A, CADPS2, ACADVL, NUP133, CCL2, RPP38, RAB38, RALGDS

Decreased expression (30):
- VAT1 (vesicle amine transport 1)
- PLK1 (polo like kinase 1)
- BPHL (biphenyl hydrolase like)
- TLR4 (toll like receptor 4)
- GNAS (GNAS complex locus)
- SUPV3L1 (Suv3 like RNA helicase)
- SNX11 (sorting nexin 11)
- RGS2 (regulator of G protein signaling 2)
- ETFB (electron transfer flavoprotein subunit beta)
- PECR (peroxisomal trans-2-enoyl-CoA reductase)
- CSK (C-terminal Src kinase)
- PKIG (cAMP-dependent protein kinase inhibitor gamma)
- GAP43 (growth associated protein 43)
- DDX50 (DExD-box helicase 50)
- TP53BP2 (tumor protein p53 binding protein 2)
- FGFR4 (fibroblast growth factor receptor 4)
- LDHD (lactate dehydrogenase D)
- MTCH1 (mitochondrial carrier 1)
- SCRG1 (stimulator of chondrogenesis 1)
- NNAT (neuronatin)
- AXIN1 (axin 1)
- KIFC1 (kinesin family member C1)
- RND2 (Rho family GTPase 2)
- TIMM10 (translocase of inner mitochondrial membrane 10)
- EN1 (engrailed homeobox 1)
- ASCC1 (activating signal cointegrator 1 complex subunit 1)
- GPM6A (glycoprotein M6A)
- WNT6 (Wnt family member 6)
- RPP40 (ribonuclease P/MRP subunit p40)
- KCNIP1 (potassium voltage-gated channel interacting protein 1)
